# GSE233140 0 V 1 DOXYCYCLINE HUMAN

Organism: Homo sapiens
Source: Enrichr library RummaGEO DrugPerturbations 2025
Set type: genes differentially expressed after treatment with a drug or compound
Resource: https://rummageo.com/

Up-regulated or higher (9):
H3C7 MPPED2 GLI1 KLK10 FREY1 CALB2 GPR174 REELD1 LPAR3

Down-regulated or lower (12):
- METAP2 (methionyl aminopeptidase 2)
- SEC16B (SEC16 homolog B, endoplasmic reticulum export factor)
- SAA2 (serum amyloid A2)
- CLDN10 (claudin 10)
- TCEAL7 (transcription elongation factor A like 7)
- VIM (vimentin)
- MID2 (midline 2)
- OR5AU1 (olfactory receptor family 5 subfamily AU member 1)
- FAM184B (family with sequence similarity 184 member B)
- ASB9 (ankyrin repeat and SOCS box containing 9)
- MSRA (methionine sulfoxide reductase A)
- H2BC12L (H2B clustered histone 12 like)

Study: GSE233140
